Organism: Homo sapiens
Source: Harmonizome dataset Tahoe Therapeutics Tahoe 100M Perturbation Atlas
Set type: drug perturbation
Association: gene-drug perturbation associations by differential expression of gene following drug perturbation
Measurement: gene expression by RNA-seq

Increased expression (100):
- ITGA2 (integrin subunit alpha 2)
- SAMD4A (sterile alpha motif domain containing 4A)
- EXT1 (exostosin glycosyltransferase 1)
- ZSWIM6 (zinc finger SWIM-type containing 6)
- LPP (LIM domain containing preferred translocation partner in lipoma)
- EFNA5 (ephrin A5)
- LAMC2 (laminin subunit gamma 2)
- LMO7 (LIM domain 7)
- AKAP13 (A-kinase anchoring protein 13)
- FBXO32 (F-box protein 32)
- DCBLD2 (discoidin, CUB and LCCL domain containing 2)
- ERBIN (erbb2 interacting protein)
- DSPP (dentin sialophosphoprotein)
- GOLGB1 (golgin B1)
- PGBD5 (piggyBac transposable element derived 5)
- ABL2 (ABL proto-oncogene 2, non-receptor tyrosine kinase)
- INPP4B (inositol polyphosphate-4-phosphatase type II B)
- GBE1 (1,4-alpha-glucan branching enzyme 1)
- MACF1 (microtubule actin crosslinking factor 1)
- NAV2 (neuron navigator 2)
- ALCAM (activated leukocyte cell adhesion molecule)
- LIMCH1 (LIM and calponin homology domains 1)
- MACC1 (MET transcriptional regulator MACC1)
- ACTG1 (actin gamma 1)
- MYO5B (myosin VB)
- VGLL3 (vestigial like family member 3)
- FNIP1 (folliculin interacting protein 1)
- MYO1E (myosin IE)
- SVIL (supervillin)
- NR3C2 (nuclear receptor subfamily 3 group C member 2)
- AHNAK2 (AHNAK nucleoprotein 2)
- TRIO (trio Rho guanine nucleotide exchange factor)
- ARHGAP20 (Rho GTPase activating protein 20)
- PDLIM5 (PDZ and LIM domain 5)
- EEF2 (eukaryotic translation elongation factor 2)
- HIVEP2 (HIVEP zinc finger 2)
- MYO6 (myosin VI)
- ABTB2 (ankyrin repeat and BTB domain containing 2)
- ARHGAP5 (Rho GTPase activating protein 5)
- ATXN1 (ataxin 1)
- RBM47 (RNA binding motif protein 47)
- EGFR (epidermal growth factor receptor)
- ARHGEF3 (Rho guanine nucleotide exchange factor 3)
- ARIH1 (ariadne RBR E3 ubiquitin protein ligase 1)
- ETV6 (ETS variant transcription factor 6)
- DTNA (dystrobrevin alpha)
- ANKRD17 (ankyrin repeat domain 17)
- OCLN (occludin)
- INTS6 (integrator complex subunit 6)
- VMP1 (vacuole membrane protein 1)
- RAI14 (retinoic acid induced 14)
- MICAL3 (microtubule associated monooxygenase, calponin and LIM domain containing 3)
- PATJ (PATJ crumbs cell polarity complex component)
- EGR1 (early growth response 1)
- VCL (vinculin)
- USP53 (ubiquitin specific peptidase 53)
- ZBTB20 (zinc finger and BTB domain containing 20)
- CTNND1 (catenin delta 1)
- ANO6 (anoctamin 6)
- SMAD3 (SMAD family member 3)
- DYNC1H1 (dynein cytoplasmic 1 heavy chain 1)
- NR3C1 (nuclear receptor subfamily 3 group C member 1)
- SMURF1 (SMAD specific E3 ubiquitin protein ligase 1)
- SH3KBP1 (SH3 domain containing kinase binding protein 1)
- TNFRSF21 (TNF receptor superfamily member 21)
- NEDD4L (NEDD4 like E3 ubiquitin protein ligase)
- RERE (arginine-glutamic acid dipeptide repeats)
- IGF2BP2 (insulin like growth factor 2 mRNA binding protein 2)
- SH3RF1 (SH3 domain containing ring finger 1)
- AGAP1 (ArfGAP with GTPase domain, ankyrin repeat and PH domain 1)
- RALGPS2 (Ral GEF with PH domain and SH3 binding motif 2)
- SPSB1 (splA/ryanodine receptor domain and SOCS box containing 1)
- PLEC (plectin)
- MYH9 (myosin heavy chain 9)
- NTN4 (netrin 4)
- HDAC9 (histone deacetylase 9)
- HERC4 (HECT and RLD domain containing E3 ubiquitin protein ligase 4)
- VEGFA (vascular endothelial growth factor A)
- CDK13 (cyclin dependent kinase 13)
- AFF1 (ALF transcription elongation factor 1)
- BAZ1A (bromodomain adjacent to zinc finger domain 1A)
- KDM2A (lysine demethylase 2A)
- CTBP2 (C-terminal binding protein 2)
- FER (FER tyrosine kinase)
- NSMCE2 (NSE2 SUMO ligase component of SMC5/6 complex)
- VPS13B (vacuolar protein sorting 13 homolog B)
- DUSP10 (dual specificity phosphatase 10)
- PPP2R3A (protein phosphatase 2 regulatory subunit B''alpha)
- RAD51B (RAD51 paralog B)
- RAB7A (RAB7A, member RAS oncogene family)
- SIPA1L1 (signal induced proliferation associated 1 like 1)
- NIPBL (NIPBL cohesin loading factor)
- TJP1 (tight junction protein 1)
- HNRNPC (heterogeneous nuclear ribonucleoprotein C)
- FBXL2 (F-box and leucine rich repeat protein 2)
- ASH1L (ASH1 like histone lysine methyltransferase)
- SPTAN1 (spectrin alpha, non-erythrocytic 1)
- MDM2 (MDM2 proto-oncogene)
- DSG2 (desmoglein 2)
- FHIT (fragile histidine triad diadenosine triphosphatase)

Decreased expression (100):
- GAPDH (glyceraldehyde-3-phosphate dehydrogenase)
- HSPA5 (heat shock protein family A (Hsp70) member 5)
- ERO1A (endoplasmic reticulum oxidoreductase 1 alpha)
- PTMA (prothymosin alpha)
- NDRG1 (N-myc downstream regulated 1)
- TMSB10 (thymosin beta 10)
- S100A6 (S100 calcium binding protein A6)
- FTL (ferritin light chain)
- TSC22D2 (TSC22 domain family member 2)
- HSP90AA1 (heat shock protein 90 alpha family class A member 1)
- HSP90B1 (heat shock protein 90 beta family member 1)
- HMGA1 (high mobility group AT-hook 1)
- NAMPT (nicotinamide phosphoribosyltransferase)
- NUCKS1 (nuclear casein kinase and cyclin dependent kinase substrate 1)
- TOP2A (DNA topoisomerase II alpha)
- FN1 (fibronectin 1)
- RBPJ (recombination signal binding protein for immunoglobulin kappa J region)
- UBA6 (ubiquitin like modifier activating enzyme 6)
- POTEF (POTE ankyrin domain family member F)
- TFG (trafficking from ER to golgi regulator)
- FAM162A (family with sequence similarity 162 member A)
- PGK1 (phosphoglycerate kinase 1)
- RAD21 (RAD21 cohesin complex component)
- RNF145 (ring finger protein 145)
- ASPH (aspartate beta-hydroxylase)
- MARCHF6 (membrane associated ring-CH-type finger 6)
- FAM13A (family with sequence similarity 13 member A)
- MT2A (metallothionein 2A)
- S100A10 (S100 calcium binding protein A10)
- RPL35A (ribosomal protein L35a)
- NPEPPS (aminopeptidase puromycin sensitive)
- FXR1 (FMR1 autosomal homolog 1)
- HIF1A (hypoxia inducible factor 1 subunit alpha)
- ZFP36L1 (ZFP36 like 1 zinc finger CCCH-type)
- MAP4K5 (mitogen-activated protein kinase kinase kinase kinase 5)
- RPLP1 (ribosomal protein lateral stalk subunit P1)
- USP3 (ubiquitin specific peptidase 3)
- GARS1 (glycyl-tRNA synthetase 1)
- ADAM9 (ADAM metallopeptidase domain 9)
- GNAS (GNAS complex locus)
- CTNNB1 (catenin beta 1)
- RPS6 (ribosomal protein S6)
- SCD (stearoyl-CoA desaturase)
- ITGB1 (integrin subunit beta 1)
- KMT2E (lysine methyltransferase 2E (inactive))
- G0S2 (G0/G1 switch 2)
- DHX15 (DEAH-box helicase 15)
- RPL34 (ribosomal protein L34)
- DYRK1A (dual specificity tyrosine phosphorylation regulated kinase 1A)
- RBM39 (RNA binding motif protein 39)
- HMGB2 (high mobility group box 2)
- ISG15 (ISG15 ubiquitin like modifier)
- PRRC1 (proline rich coiled-coil 1)
- LMAN1 (lectin, mannose binding 1)
- RPS19 (ribosomal protein S19)
- G2E3 (G2/M-phase specific E3 ubiquitin protein ligase)
- MSMO1 (methylsterol monooxygenase 1)
- SEPTIN7 (septin 7)
- TMEM123 (transmembrane protein 123)
- TXNRD1 (thioredoxin reductase 1)
- QKI (QKI, KH domain containing RNA binding)
- RLF (RLF zinc finger)
- DHX9 (DExH-box helicase 9)
- MATR3 (matrin 3)
- RTN4 (reticulon 4)
- TMEM263 (transmembrane protein 263)
- SLC38A1 (solute carrier family 38 member 1)
- FOSL1 (FOS like 1, AP-1 transcription factor subunit)
- RBM25 (RNA binding motif protein 25)
- CALM1 (calmodulin 1)
- PKM (pyruvate kinase M1/2)
- KDM3A (lysine demethylase 3A)
- LDHA (lactate dehydrogenase A)
- MBOAT2 (membrane bound glycerophospholipid O-acyltransferase 2)
- ATP1B1 (ATPase Na+/K+ transporting subunit beta 1)
- RHEB (Ras homolog, mTORC1 binding)
- IFITM3 (interferon induced transmembrane protein 3)
- LY6E (lymphocyte antigen 6 family member E)
- EPCAM (epithelial cell adhesion molecule)
- SLC5A3 (solute carrier family 5 member 3)
- RPL8 (ribosomal protein L8)
- TRA2A (transformer 2 alpha homolog)
- DEK (DEK proto-oncogene)
- TOP1 (DNA topoisomerase I)
- TAF1D (TATA-box binding protein associated factor, RNA polymerase I subunit D)
- FAM3C (FAM3 metabolism regulating signaling molecule C)
- DSTN (destrin, actin depolymerizing factor)
- PDIA3 (protein disulfide isomerase family A member 3)
- MIS18BP1 (MIS18 binding protein 1)
- TPT1 (tumor protein, translationally-controlled 1)
- RPS23 (ribosomal protein S23)
- IFITM1 (interferon induced transmembrane protein 1)
- HNRNPD (heterogeneous nuclear ribonucleoprotein D)
- RPLP0 (ribosomal protein lateral stalk subunit P0)
- CD46 (CD46 molecule)
- CDK17 (cyclin dependent kinase 17)
- PTP4A2 (protein tyrosine phosphatase 4A2)
- AREG (amphiregulin)
- UGCG (UDP-glucose ceramide glucosyltransferase)
- RPL11 (ribosomal protein L11)

Set: 4EGI-1_NCI-H2347
4EGI-1 perturbation in NCI-H2347 cell line (Tahoe Therapeutics)
